Cilostazol_A-172
Homo sapiens, Harmonizome dataset Tahoe Therapeutics Tahoe 100M Perturbation Atlas

Cilostazol perturbation in A-172 cell line (Tahoe Therapeutics)

Set type: drug perturbation
Association: gene-drug perturbation associations by differential expression of gene following drug perturbation
Measurement: gene expression by RNA-seq

Increased expression (100):
DCBLD2 MT2A LOXL2 CD44 PODXL FBN1 AKAP12 KCNMA1 ABCA1 VEGFA BHLHE40 ITGB1 KLF7 FNDC3B TNIP1 FLNB OPTN P4HA1 SERPINE2 DPYSL3 C1D MYH9 THBS2 ATP13A3 CLU
OGA BNIP3L ZFP36L1 ARRDC3 STAT1 YWHAQ PRRC2C RUNX1 TRIO SQSTM1 SPARC EEF1A1 CYLD ZMIZ1 ERO1A APP LUC7L3 DST WTAP MXI1 CALM2 TNFRSF10B SBF2 B2M WDFY1
GPC6 SLC22A23 SPTBN1 MATR3 SRRM2 NAMPT LDHA DDIT4 FTH1 FMNL2 CCL5 NFE2L1 UBC P4HA2 IQGAP1 HSP90AB1 RNF145 EEF2 FLNA EIF4H HLA-B SOD2 RPS3 ELL2 NHS
KLF6 SFTPA2 MLLT10 L1CAM SLC6A6 EGLN1 MYOF KDM3A STC1 PRPF8 ADAM17 COL1A2 GOLGA4 NFIX ABI1 KMT2E UBAP2L GLS2 UAP1 HNRNPU NT5C2 MB21D2 ADM USP9X HILPDA

Decreased expression (100):
- VIM (vimentin)
- IGFBP3 (insulin like growth factor binding protein 3)
- ADAMTS6 (ADAM metallopeptidase with thrombospondin type 1 motif 6)
- CDH13 (cadherin 13)
- PLAT (plasminogen activator, tissue type)
- AHNAK (AHNAK nucleoprotein)
- HSPA5 (heat shock protein family A (Hsp70) member 5)
- S100A10 (S100 calcium binding protein A10)
- SLC39A11 (solute carrier family 39 member 11)
- CACNA2D3 (calcium voltage-gated channel auxiliary subunit alpha2delta 3)
- GAPDH (glyceraldehyde-3-phosphate dehydrogenase)
- KCNQ5 (potassium voltage-gated channel subfamily Q member 5)
- S100A6 (S100 calcium binding protein A6)
- SUCNR1 (succinate receptor 1)
- ABI3BP (ABI family member 3 binding protein)
- FN1 (fibronectin 1)
- EFNA5 (ephrin A5)
- PBX3 (PBX homeobox 3)
- RABGEF1 (RAB guanine nucleotide exchange factor 1)
- TPT1 (tumor protein, translationally-controlled 1)
- POTEF (POTE ankyrin domain family member F)
- ABL2 (ABL proto-oncogene 2, non-receptor tyrosine kinase)
- CANX (calnexin)
- RPS6KA2 (ribosomal protein S6 kinase A2)
- RIGI (RNA sensor RIG-I)
- DGKG (diacylglycerol kinase gamma)
- ASPH (aspartate beta-hydroxylase)
- EGFR (epidermal growth factor receptor)
- SLC38A1 (solute carrier family 38 member 1)
- FLT1 (fms related receptor tyrosine kinase 1)
- CUX1 (cut like homeobox 1)
- RPL35A (ribosomal protein L35a)
- TPM4 (tropomyosin 4)
- CYTH3 (cytohesin 3)
- SORBS2 (sorbin and SH3 domain containing 2)
- VDAC1 (voltage dependent anion channel 1)
- HERC4 (HECT and RLD domain containing E3 ubiquitin protein ligase 4)
- LOC112694756 (uncharaterized LOC112694756)
- HS3ST3A1 (heparan sulfate-glucosamine 3-sulfotransferase 3A1)
- LIMS1 (LIM zinc finger domain containing 1)
- SP100 (SP100 nuclear body protein)
- VCL (vinculin)
- RASAL2 (RAS protein activator like 2)
- ASH1L (ASH1 like histone lysine methyltransferase)
- MDM2 (MDM2 proto-oncogene)
- EXT1 (exostosin glycosyltransferase 1)
- PTPN14 (protein tyrosine phosphatase non-receptor type 14)
- DOCK5 (dedicator of cytokinesis 5)
- ALCAM (activated leukocyte cell adhesion molecule)
- XKR6 (XK related 6)
- KRT81 (keratin 81)
- FSTL1 (follistatin like 1)
- RPS24 (ribosomal protein S24)
- INTS6 (integrator complex subunit 6)
- MCL1 (MCL1 apoptosis regulator, BCL2 family member)
- HM13 (histocompatibility minor 13)
- PDE4D (phosphodiesterase 4D)
- ARPC2 (actin related protein 2/3 complex subunit 2)
- ZBTB20 (zinc finger and BTB domain containing 20)
- LRRC17 (leucine rich repeat containing 17)
- CD59 (CD59 molecule (CD59 blood group))
- GNB1 (G protein subunit beta 1)
- SPDL1 (spindle apparatus coiled-coil protein 1)
- AGAP1 (ArfGAP with GTPase domain, ankyrin repeat and PH domain 1)
- CDK13 (cyclin dependent kinase 13)
- MAP1B (microtubule associated protein 1B)
- COL5A1 (collagen type V alpha 1 chain)
- PRSS23 (serine protease 23)
- CCND1 (cyclin D1)
- JMJD1C (jumonji domain containing 1C)
- TBCA (tubulin folding cofactor A)
- MAPKAP1 (MAPK associated protein 1)
- MTHFD1L (methylenetetrahydrofolate dehydrogenase (NADP+ dependent) 1 like)
- BRIP1 (BRCA1 interacting DNA helicase 1)
- HLA-C (major histocompatibility complex, class I, C)
- CTSD (cathepsin D)
- IARS1 (isoleucyl-tRNA synthetase 1)
- SIPA1L3 (signal induced proliferation associated 1 like 3)
- ZSWIM6 (zinc finger SWIM-type containing 6)
- ASCC3 (activating signal cointegrator 1 complex subunit 3)
- DIRAS3 (DIRAS family GTPase 3)
- CRK (CRK proto-oncogene, adaptor protein)
- IL1RAPL1 (interleukin 1 receptor accessory protein like 1)
- LMNA (lamin A/C)
- DKK1 (dickkopf Wnt signaling pathway inhibitor 1)
- HDAC9 (histone deacetylase 9)
- ZC3HAV1 (zinc finger CCCH-type containing, antiviral 1)
- YWHAB (tyrosine 3-monooxygenase/tryptophan 5-monooxygenase activation protein beta)
- DIAPH3 (diaphanous related formin 3)
- PITPNC1 (phosphatidylinositol transfer protein cytoplasmic 1)
- PRKAG2 (protein kinase AMP-activated non-catalytic subunit gamma 2)
- CEP112 (centrosomal protein 112)
- ADAM32 (ADAM metallopeptidase domain 32)
- FMN2 (formin 2)
- RPLP1 (ribosomal protein lateral stalk subunit P1)
- RPS6KC1 (ribosomal protein S6 kinase C1)
- SLCO1B3-SLCO1B7 (SLCO1B3-SLCO1B7 readthrough)
- GFPT1 (glutamine--fructose-6-phosphate transaminase 1)
- SEPTIN7 (septin 7)
- MAP4K4 (mitogen-activated protein kinase kinase kinase kinase 4)
